Organism: Homo sapiens
Source: Harmonizome dataset Tahoe Therapeutics Tahoe 100M Perturbation Atlas
Set type: drug perturbation
Association: gene-drug perturbation associations by differential expression of gene following drug perturbation
Measurement: gene expression by RNA-seq

Increased expression (100):
IGFBP3, PTMA, SPTBN1, SLC2A3, TPX2, CXCL8, TMSB10, TXNRD1, MYO9A, ANLN, ACSL3, ZEB1, NAV2, UBQLN1, UBR5, CTNNA1, CANX, APOLD1, HILPDA, RNASE1, PHF21A, EXOC5, CENPF, MAP1B, PRP4K,
AGO2, STARD4, PNISR, EPRS1, AKAP13, KCNMA1, CDC42BPA, ESYT2, TBC1D5, CAV1, ANP32B, TOP2A, KIF5B, BAZ2A, NR3C1, CD9, MTHFD2, PHF3, UBA6, SPATS2L, NAMPT, DCP1A, PARD3, LRCH1, KLF3,
CPNE8, NUP58, NCKAP1, FCHSD2, GFPT1, CKAP2, PRKAR1A, FBXL17, TULP4, MAP3K5, SRRM2, SEC63, RAI1, HNRNPU, HACD3, PGM3, BZW1, DNM2, ABCA5, RAB10, CDC27, ATF4, VEZT, HJURP, PTGES3,
GRB10, ATG10, ECT2, GAS2L3, NBEAL1, SPNS1, ZNF438, SERINC1, SRPK1, RBM6, PGM2L1, RHEB, MAP4, IBTK, GBE1, FBXL7, ANKRD37, MINDY2, IARS1, SPAG9, RAB21, NAP1L1, STAG2, TMCC1, DIAPH1

Decreased expression (100):
GAPDH VIM SMYD3 TPT1 ELL2 OSMR CD44 GOLGA4 FNDC3B ZSWIM6 LOC112694756 RPS6 PITPNC1 EXOC6B CRIM1 PALM2AKAP2 HSP90B1 NF1 ACTG1 TM4SF1 IMMP2L HMGA2 POLR2A SMURF2 FMNL2
VCL HSPA5 PRRC2C EXT1 SLC38A2 BASP1 DLGAP4 RIGI JARID2 TAF1D PKM DYNC1H1 PABPC1 WWTR1 ABL2 SLC36A4 THSD4 TAS2R14 ASXL1 FUS TBC1D8 SDCCAG8 RPLP1 RPL19 ZBTB38
IL6ST BDP1 SQSTM1 PHLDB2 BCKDHB EGR1 PPFIBP1 RBM33 RPS27A AKAP12 TMEM263 GCC2 CWF19L2 CTNND1 RPS13 NALCN JMJD1C NABP1 SEC24D IGF2BP3 RPS25 OLA1 GPHN EVI5 HNRNPH1
S100A10 NEDD4L PNRC1 UBB BIRC3 RPL11 GNAS DIP2B BCAR3 MYO9B MAP4K4 MAPKAP1 SIK3 HMGB1 RPL35 CSNK1A1 MSN ATF7IP PHF14 RPS29 RSU1 SRGAP1 UBE2E2 ERBIN PPP2R5E

Set: Neratinib_SW 1271
Neratinib perturbation in SW 1271 cell line (Tahoe Therapeutics)
